Organism: Homo sapiens
Source: Enrichr library Disease Perturbations from GEO
Set type: genes differentially expressed in disease samples or models against controls
Resource: http://www.ncbi.nlm.nih.gov/geo/

Up-regulated or higher (324):
PTN C12orf43 LOC389765 SECISBP2L EIF2A FAM216A FGFR3 AAMDC C16orf89 POC1B ZHX2 DEPTOR OLIG1 KNOP1 ANXA5 ENPP2 REEP6 FAM110C GPM6B SGK3 SLC17A6 UBA52 RNF111 TRIL LOC100506948
SLC6A1 HOXC11 OTUD6B APOLD1 FN1 PCDHB16 RAB31 AMMECR1L ALCAM DEGS1 SLC38A6 NKAIN3 UCP2 ZNF536 DNER CDR2 C2orf80 MANSC1 MSANTD4 KLHL11 ONECUT3 ZSWIM7 IL17C RPS3 CNP
SEC23B SNHG8 TWIST1 CT45A1 SLCO1C1 RGPD5 SPCS1 YTHDF1 ID2B C9orf78 ZNF34 NDRG1 RND1 ZXDA CBX3 JMY RAP2C IFIT1 PET117 ZNF791 IFIT3 MLH1 NHERF1 MT-ND4 SLC19A2
SKA2 EPS8 PRR18 MCUR1 ARHGAP36 QSOX1 ARHGEF18 ANKRD27 DCTN1-AS1 FAM107B ANXA4 BOD1 FBXO11 LYL1 ZNF320 PAM SQOR HIBCH CETN3 RRP15 MT-CO2 PCDH12 CHADL SHISA4 RHOU
GPR37 CORO1C CCDC59 CENATAC LOC644656 HNRNPA1P10 LINC00467 SUCO CMPK2 CLGN SUGT1 SPECC1L GOLGA8A RPS25 SLC25A32 APOD PIPOX ATP7A ERBIN GLTP EIF3E GJA1 ERRFI1 NEK7 GBE1
OR2L13 ZIC1 CFH ENOPH1 PTPDC1 ELOVL7 BBS2 SF3A2 ATP5ME GOLGA7 TUFM PPP3CA-DT MYOT NOL8 SEM1 LRRC3B EBNA1BP2 GLRX2 CA2 SPHAR ISOC1 MOSMO FIP1L1 KTN1 CTCF
NET1 ZDHHC11 HIGD1B PTPRZ1 FNBP1L C11orf96 CDKN1B C1D GATAD2B PTP4A2 PLP1 LOC286161 CLCF1 CTSL UTP14A P2RY14 PFDN4 RELL1 CEBPZ RLIG1 GNPNAT1 FBXO16 MT1E GRB14 NRSN1
ASPA UBE2Q2 UPF3B CDC26 SMURF2 UVRAG SLAIN1 LBR TRAPPC2 MIOS RAB2B CLSTN2 SGK1 RHOG THBS2 SLC31A2 ZSCAN16 CDR1 DSTNP2 SNX6 VCF1 GPC5 APTR DENND2B HIF1A
ANP32B TMEM126A TMBIM4 POMP RAB10 HMGN3 PIN4 FUT1 NHP2 PPA1 DCK GLRX5 UNC5D METTL1 USP54 MARCKSL1 ARHGEF6 HSPA2 SEC11A PUS7 LRP4 PDHX ITGAE NCOA4 SERINC5
RPL36AL CLDN11 HEPACAM MFSD1 EVI2A NXPH1 SOX8 PLS3 AGT FAM87A MLF2 MT-CO3 ZNF658 FLRT1 EFS MAPK1IP1L TIGD1 TVP23B SLC16A1 TPTE2P1 GCH1 CLPX INTS12 GGH PLCXD3
AMY1A S100B ZNF286B COA3 GOLIM4 TMEM235 HTRA1 ZRSR2P1 PTTG1IP CCN1 ZCCHC24 ACYP1 CYP27A1 KCNQ1DN PAN3 FANCL SLC6A13 CHSY1 PCSK1 LOC286052 KCTD12 ANKRA2 ZMPSTE24 METTL25 MFAP1
SLC1A3 APLP1 ETNPPL HOOK1 PPIL3 IGFLR1 SLC35G2 PLSCR4 TULP3 SOX2-OT GZF1 LAMTOR1 MAL ITGAV TCEAL9 GRAMD1C NFXL1 DERA STRADB YBX1 FSAF1 SELENOP TMEM169 CPSF3 ITM2A
LOC401220 SGCG PIP4K2A TAX1BP3 RAP1B BNIP3L LY75 HSPA1A SLC30A10 CAV1 RASAL1 RBBP7 HEATR5A MAFF TRAM1L1 TMEM268 PROS1 KAT7 MRPL32 ATP1B2 SERPINB6 TUBB2B GNG10 RAB9A

Down-regulated or lower (276):
ABCC10, ADRM1, AHNAK2, AHSA1, AIDA, AK5, ALDOC, AMIGO2, AMPD2, ANKRD16, ANKRD20A9P, ANXA6, APEH, ARID3B, ASS1, ATP6V0E2, ATP6V1E2, B3GALT6, BBS12, BEX1, BEX2, BEX5, BTBD1, BTBD6, C15orf61,
CAMK1D, CAMLG, CBLN2, CDIPT, CDKN3, CEP76, CHMP1A, CHST10, CHST15, CKMT1A, COPG2IT1, COQ10A, COX7A2L, COXFA4, CRBN, CUEDC2, DCX, DDX25, DND1, DPY19L2P2, ECHS1, EEF2, ELAVL2, ENC1, ENHO,
ENO2, ENTREP2, EOMES, EPDR1, ERC2, FAM131B, FAM241B, FAM89A, FKBP1B, FLRT3, FTSJ3, G3BP2, GABBR2, GABRB1, GAR1, GARS1, GDA, GLA, GOT2, GPN2, GPR158, GPRASP1, GPRASP2, GPX1, GRAMD1B,
HARS1, HEY1, HSPA12A, HSPA8, HSPB3, IFNA13, IL40, INAFM1, IQCB1, IRAK1, IRF2BPL, JPH4, KIAA0319, KLHDC2, KPTN, LANCL1, LDHA, LIN7B, LINC00537, LOC100129361, LOC100131864, LOC100287676, LOC100287689, LOC100506497, LOC100507165,
LOC100507186, LOC100507273, LOC100510175, LOC101928307, LOC101928718, LOC101929681, LOC153546, LOC158402, LOC285178, LOC339988, LOC400099, LOC648556, LOC654342, LOC729732, LOC90784, LRRC73, LRRN3, MACROH2A2, MAGI2, MAN2B2, MAPK9, MDH2, MICU2, MPHOSPH10, MRAP2,
MRFAP1, MRPL9, MST1, MTFP1, MYCBP2, MYL6B, NAGPA, NAP1L3, NAP1L5, NARF, NBEAL1, NBL1, NCR3LG1, NDN, NDUFA12, NDUFAF1, NECAB2, NELL2, NHEJ1, NIPSNAP1, NLRC5, NME1-NME2, NPIPB5, NPY, NRIP3,
NSF, NSUN5P2, NUAK1, OAT, OPCML, OXLD1, PCDH17, PCMT1, PEG10, PEG3, PFN2, PI4K2A, PJA2, PKIG, PLCB1, PNMA8A, POP7, PPEF1, PRICKLE2, PRIM1, PRNP, PTGES2, PTGR1, QARS, RAB26,
RALA, RAP1GAP2, RASL10A, REEP1, RGS7BP, RIC3, RIIAD1, RILP, RNASEK, RNF175, RPIA, RPL27, RPL32, RPL37A, RPL8, RPLP0, RPS15A, RPS29, RPTOR, RTN1, RUNDC3A, SAC3D1, SAP30BP, SARS2, SCG5,
SCN2A, SCN4B, SDHAP1, SDHAP2, SEC22B, SELENOK, SERPINI1, SGTB, SHANK3, SHLD2, SIDT2, SLC12A5, SLC16A14, SLC25A11, SLC25A33, SLC25A5, SLC29A3, SLC2A6, SLC8A2, SLC9A6, SLITRK2, SLITRK5, SMIM10L2B, SNAP91, SNRNP25,
SNX3, SORCS2, STAP2, SUMO3, SV2A, SYBU, SYT1, SYT4, TAFA1, TAFA2, TAGLN3, TBPL1, TCEAL4, TEKT4P2, TMA7, TMEFF2, TMEM14A, TMEM163, TMEM223, TMIE, TPST2, TRAPPC8, TSPAN13, TTI2, TUBA1B,
TUBA1C, TUBA4A, TUBB3, UBE2E2, UBE2QL1, UNC5A, UQCRC1, UQCRQ, URM1, USP16, USP5, VARS2, VPS11, VPS33B, VSNL1, WAC-AS1, WBP1L, WDR13, WDR54, WSB2, XAGE-4, XIST, ZNF511, ZNF529, ZNF667-AS1,
ZNF830

Set: bipolar disorder DOID-3312 human GSE12679 sample 544
Study: GSE12679
